Organism: Mus musculus (genes given as human orthologs)
Source: Harmonizome dataset RummaGEO Gene Perturbation Signatures
Set type: gene perturbation
Association: gene-gene perturbation associations by differential expression of genes across RNA-seq samples from NCBI GEO
Measurement: gene expression by RNA-seq

Increased expression (782):
AAAS, AARS1, ABCB1, ABCB6, ABCG2, ABHD11, ABHD15, ACKR4, ACOT11, ACOT12, ACP1, ACSL4, ACSL5, ACSS2, ACTR3B, ADAM12, ADAM19, ADAMTS1, ADAMTS14, ADGRD1, ADGRL2, AGFG2, AHCY, AK1, ALG13,
ALG8, AMIGO2, ANAPC15, ANGPT2, ANKRD29, ANLN, ANP32E, ANTKMT, APBB1IP, APOO, ARHGAP18, ARHGAP19, ARHGAP6, ARHGEF39, ARL6IP1, ASNS, ATP1B3, ATP5F1A, ATP5F1B, ATP5F1C, ATP5MC1, ATP5MC3, ATP5MJ, ATP5MK, ATP5PB,
ATP5PF, AURKA, AURKB, BAIAP2, BAK1, BANF1, BARD1, BCL6B, BDKRB2, BIRC5, BMP7, BOLA1, BOLA3, BPNT2, BRIP1, BTBD17, BTG3, BTN1A1, BUB1, BUB1B, C11orf87, C11orf98, C18orf54, C1QL3, C4orf46,
C9orf50, C9orf85, CA8, CACNG8, CALCRL, CALM1, CALM2, CALU, CAMK2B, CAMKK2, CASP3, CCDC18, CCDC34, CCDC77, CCDC8, CCL2, CCNA2, CCNB1, CCNB2, CCND1, CCND2, CCNF, CCNG1, CD164, CD248,
CD276, CD36, CD40, CD93, CDC20, CDC25B, CDC25C, CDCA2, CDCA3, CDCA5, CDCA7L, CDCA8, CDH13, CDH20, CDK1, CDKN1A, CDKN2C, CDKN3, CENPA, CENPH, CENPI, CENPL, CENPM, CENPN, CENPQ,
CENPW, CEP41, CEP43, CEP55, CEP57, CEP57L1, CEP72, CETN2, CFAP20DC, CFAP298, CFL1, CGAS, CHCHD1, CHEK2, CHN1, CHRNA4, CHST11, CHSY1, CHTF18, CKAP2, CKAP2L, CKS1B, CKS2, CLIC4, CLIC5,
CLIP4, CMC2, CNBP, COL12A1, COL18A1, COL1A2, COL4A2, COLGALT1, COMMD10, COQ7, COX5A, COX6A2, COX7A2, COX7B, COX7C, COXFA4, CPD, CREB5, CRISPLD2, CRTAP, CRYBG3, CS, CSRP2, CTC1, CTH,
CX3CL1, CYB5R2, CYC1, CYP26A1, DARS2, DBF4, DCK, DDIAS, DDIT4L, DDOST, DDR2, DENND3, DEPDC1, DES, DGKG, DGKK, DGKZ, DGLUCY, DIAPH3, DLAT, DLGAP5, DLST, DNAJC10, DNAJC9, DNPH1,
DPF3, DPY19L1, DPY30, DSC3, DTL, DTYMK, DUSP10, DUSP4, DUSP5, DUSP6, DYRK3, E2F1, ECM1, ECT2, EDA2R, EEIG2, EGR2, EIF2S2, EIF4E, EMP3, ENTREP2, EPHA2, EPHX1, ERCC6L, ERGIC1,
ERI1, ERMP1, ESCO2, ESRRB, ETV4, ETV5, EXOSC8, FAM110A, FAM111A, FAM120A, FAM13A, FAM181B, FAM20C, FAM81A, FANCB, FANCD2, FANCI, FBLIM1, FBLN7, FGF14, FGR, FH, FIGNL1, FKBP3, FNDC1,
FOCAD, FRRS1L, FUOM, FZD10, GALE, GALNT1, GALNT2, GALNT6, GARS1, GAS2L3, GAS6, GCAT, GDF15, GFPT2, GINS2, GLA, GLB1, GLIPR2, GLP1R, GLRX3, GMNN, GNG11, GNG2, GOLPH3, GOLT1B,
GOT1, GPER1, GPR162, GPX3, GRB10, GRIN2A, GRM4, GSR, GSTT1, GTSE1, GXYLT2, GYPC, H1-5, H2AC20, H2AX, H2AZ1, H3C1, H3C13, H6PD, HACD1, HADHB, HAPLN4, HASPIN, HAT1, HAUS1,
HAUS4, HDLBP, HEPH, HIC1, HILPDA, HINT1, HIP1, HIRIP3, HJURP, HLF, HMBS, HMGB1, HMGB2, HMGN1, HMGN5, HMMR, HNRNPA1, HPF1, HS2ST1, HSD17B12, HSP90AB1, HSPD1, HSPE1, HTR2A, IDH3A,
IDI1, IFTAP, IGFBP4, INKA2, INPP4B, INSIG1, IPO11, IPO5, IQGAP3, ISM2, ISOC1, ITGA8, ITGB1, ITPRIPL1, JUN, KANK4, KARS1, KATNAL2, KCNC1, KCNG1, KCNG4, KCNIP1, KCNJ10, KCNJ16, KCNK1,
KIAA0930, KIF11, KIF18A, KIF20A, KIF22, KIF23, KIF2C, KIF4A, KLC3, KLF3, KLF4, KLHDC7A, KLK10, KLK13, KLK14, KLK8, KNL1, KNSTRN, KPNA2, KREMEN1, LAMB1, LAPTM4B, LARP1B, LAYN, LBR,
LEPROT, LIMD1, LIPH, LMAN1, LMO4, LPIN1, LPIN3, LPO, LRATD2, LRRC32, LRRC40, LRRC59, LRRC8B, LRRC8C, LRRC9, LRRFIP1, LSM4, LSM5, LSM7, LY75, MAD2L1, MAP3K20, MARS1, MARVELD1, MASTL,
MATN2, MBOAT1, MCFD2, MCM3, MCM4, MCM8, MCRIP2, MDH1, MDH2, MEF2C, MELK, MEST, MICOS10, MIPEP, MIS18A, MLEC, MMP15, MMP17, MMP2, MMS22L, MORF4L1, MOXD1, MPG, MPHOSPH6, MRC2,
MRPL12, MRPL17, MRPL18, MRPL38, MRPL42, MRPS27, MRPS28, MSN, MTBP, MTFR2, MTHFD1L, MYDGF, NAP1L1, NCAPG, NCAPG2, NCAPH, NCAPH2, NCEH1, NDC80, NDFIP1, NDRG4, NDUFA12, NDUFA5, NDUFAB1, NDUFAF5,
NDUFAF6, NDUFB6, NDUFC1, NDUFV2, NEIL3, NEK2, NEURL1, NEURL1B, NID2, NKAIN1, NKD1, NOP10, NOTCH4, NPFFR1, NPM3, NPNT, NPTX1, NPTX2, NPY4R, NQO1, NQO2, NRGN, NSMCE3, NT5DC3, NTN1,
NTRK3, NUDCD2, NUDT1, NUDT4, NUDT5, NUF2, NUP210, NUSAP1, NWD1, OCIAD2, ODC1, OGDH, OIP5, OLFM2, OLFML2A, OLFML3, OLIG1, OPN3, OSBPL10, OSBPL3, OXNAD1, OXR1, P2RX7, P3H2, PALM2AKAP2,
PALMD, PAPLN, PARPBP, PASK, PBK, PCDHAC2, PCDHGC5, PCLAF, PCNA, PDCD5, PDE8A, PDGFB, PDIA5, PDXK, PDZD2, PEG10, PFN1, PHF19, PHLDA1, PHLDA3, PIDD1, PIM2, PIMREG, PIPOX, PLAU,
PLK1, PLK2, PLK4, PLVAP, PMAIP1, PMF1, PMP22, POGLUT2, POLD1, POLE4, POLH, POLR2M, PPARGC1A, PPIA, PPIH, PPIL6, PRC1, PRCP, PRDX4, PRELID1, PRIM1, PROCR, PRPS2, PRR11, PRR18,
PRR5L, PRRG4, PSMA3, PSMA5, PSMA6, PSMC3IP, PSRC1, PTER, PTP4A3, PTPN5, PTPRQ, PTTG1, PXYLP1, RAB17, RAB26, RAB3GAP2, RAB5IF, RAB6A, RACGAP1, RAD18, RAD21, RAD51C, RAD54L, RAP1A, RAP2C,
RAPGEF4, RARRES2, RASGEF1C, RASIP1, RASSF3, RBBP7, RBL1, REPIN1, REPS2, RERG, RFC2, RFC3, RFC4, RFLNA, RFX4, RGS10, RGS7, RGS7BP, RHOJ, RHOQ, RNF26, ROR2, RPA1, RPA2, RPA3,
RPL22L1, RPL36AL, RPN2, RPS27L, RPS6KA1, RPSA, RRM1, RRM2, RRP1B, RTN4IP1, RTN4RL1, RUMY1, S100A10, SACK1D, SAE1, SCARB1, SCG2, SCPEP1, SDC1, SDHA, SDHB, SDHD, SEC11C, SELENOH, SEPTIN11,
SEPTIN2, SERINC2, SERPINE2, SFT2D1, SGO1, SGO2, SH3BP1, SHCBP1, SHISA3, SHMT2, SHQ1, SIRAL2, SKA1, SKA3, SLC10A7, SLC19A2, SLC1A5, SLC25A25, SLC25A39, SLC2A9, SLC35E1, SLC37A2, SLC41A2, SLC43A3, SLC4A7,
SLC6A1, SLC7A11, SLC7A3, SLC9A5, SMC2, SMC4, SMIM43, SMPDL3B, SMS, SMTN, SNRPE, SNRPF, SNRPG, SOSTDC1, SPAG5, SPATA24, SPC24, SPC25, SPDL1, SPP1, SPRED2, SPRY1, SPRY4, SPSB4, ST3GAL5,
STARD4, STARD5, STEAP1, STT3A, SUMF2, SUMO3, SUV39H1, SYCE2, SYK, SYNJ2, TACC3, TAF1D, TAFA4, TAGLN, TAGLN2, TBC1D1, TCF7, TCIM, TCP1, TDP2, TEX15, TEX30, TGFBRAP1, THEM6, THOC7,
THYN1, TIMELESS, TIMM17A, TIPE1, TK1, TKT, TLE2, TLE5, TLE6, TLR4, TM4SF1, TM7SF2, TMED2, TMED5, TMEM209, TMEM268, TMEM37, TMEM70, TMEM97, TMPO, TMSB10, TMX1, TMX2, TNFAIP6, TNFRSF10B,
TNFRSF12A, TNFSF13, TNFSF18, TOGARAM2, TOMM5, TOP2A, TP53I11, TP53INP2, TPM1, TPM3, TPM4, TPX2, TRAM1, TRH, TRIM62, TRIP13, TROAP, TSEN15, TTPA, TUBA1C, TUBB6, TULP3, TUSC3, TXN, TXNDC12,
TXNL1, UBASH3B, UBE2C, UBE2T, UCHL5, UFSP2, UHRF1, UNG, UQCR10, UQCRB, UQCRQ, USP14, VASH1, VDAC2, VDAC3, VMP1, VOPP1, VRK1, VWA5B1, WDR90, WEE1, WIPF3, WNT4, XKR5, XPO1,
XYLT1, YBX3, YWHAQ, ZDHHC20, ZDHHC5, ZNRF2, ZWILCH

Decreased expression (339):
ABAT, ABHD3, ACAP3, ACVR2B, ADAM22, ADCY8, ADCYAP1R1, ADGRL3, AGRN, AKAP8L, AMOTL2, ANAPC2, AQP4, ARHGEF25, ARHGEF26, ASAP3, ASPHD2, ASPNAT, ASRGL1, ASTN1, ATAT1, ATL1, ATOH8, ATRN, ATXN1,
B3GALT1, BCAN, BCAS3, BCL7A, BCORL1, BMP4, BRINP1, BRINP3, BRSK2, C14orf132, C1QL1, CACNA1D, CACNB3, CACNG4, CADM4, CAPN6, CARMIL1, CASKIN1, CASTOR2, CBLN2, CCDC13, CCDC177, CCDC92, CCN1, CDC37L1,
CDH11, CDK19, CDK5R1, CERS1, CHGA, CILK1, CLIP3, CLU, CMTR1, COL9A1, COL9A2, COL9A3, COQ8A, CPNE6, CREBRF, CRTC1, CSMD1, CSMD3, CTNNA2, CTNNBIP1, CUX2, CYFIP2, DBN1, DCAF5, DCAKD,
DCC, DCX, DDX17, DEDD2, DGKI, DIPK1C, DLGAP1, DLL3, DNAAF9, DNAH9, DPP10, DPP8, DSCAML1, DTNA, DTX3, DUSP26, DVL3, DZIP1, EBF2, EBF4, EEPD1, EML6, ENPP2, EPB41, EPHA4,
EPM2AIP1, ERBB4, ERC1, ERC2, F8, FAM120C, FAM184A, FBLL1, FBP1, FBRSL1, FBXO41, FCHSD2, FGD4, FKBP15, FOXG1, FRY, FZD8, GALNT10, GARNL3, GDAP1L1, GDPD2, GFAP, GGA3, GIGYF1, GJA1,
GNAO1, GNG4, GPR137B, GPR17, GPR173, GPRIN3, GRIK3, HCN4, HES5, HPS5, ID2, ID4, IGSF9B, IL17D, IL6ST, IMPACT, INA, INAVA, IQSEC1, ITPRID2, JPH3, KAT6B, KCNA6, KCNB1, KCNK2,
KCTD5, KIF1A, KIF5A, KIF5C, KIFBP, KLF11, KLHDC8B, KMT5B, KSR2, LGI4, LHFPL3, LMTK3, LRCH3, LRP1B, LRRC4, LRRC4C, LRRC75B, MAN1C1, MAPK8IP2, MAPT, MCF2L, MINDY1, MLLT6, MRAS, MTMR10,
MTURN, MVB12B, MXD4, MYL6B, MYRF, MYRIP, N4BP2, NAAA, NACC2, NALCN, NAV3, NBR1, NEU4, NHERF1, NLGN3, NPDC1, NR2C2, NRBP2, NREP, NYNRIN, OMG, OPCML, OPHN1, P4HA3, PAG1,
PAK3, PALM, PCDH10, PCDH15, PCDHB14, PCGF2, PCSK2, PDE1B, PDZRN3, PELI2, PERM1, PHACTR3, PHLDB1, PHYHIPL, PITPNM2, PKMYT1, PLEKHN1, PLPPR1, PLPPR3, PLXNA3, PLXNB1, PLXNB3, PNMA2, POU2F1, PPP1R1A,
PPP1R26, PPP2R2B, PRDM16, PRKCA, PRKCQ, PTGS2, PYGB, RAB3IL1, RASSF10, REEP3, RFTN2, RNF144A, RNF166, ROBO2, RUNX1T1, S1PR1, SAMD5, SARM1, SBK1, SCRT1, SEPTIN3, SERF1B, SETBP1, SETD1B, SH3BP4,
SH3D19, SHANK1, SLC12A9, SLC14A1, SLC1A1, SLC24A3, SLC26A1, SLC30A10, SLC8A1, SLC9D1, SMARCA1, SMARCAL1, SMARCC2, SNED1, SNX22, SNX29, SNX32, SOX10, SOX2, SOX6, SOX9, SPIRE1, SPIRE2, SPTBN1, SRGAP3,
STON2, SYNPO2, SYT11, TAB2, TCF7L1, TCP11L2, TGFA, TIAM2, TJP2, TLE4, TMEFF1, TMEFF2, TMEM145, TMEM150A, TMEM178B, TMEM255B, TMEM267, TMEM47, TNR, TOM1L2, TPRG1L, TSC22D1, TSPAN11, TSPOAP1, TSPYL4,
TTBK2, TTYH1, TUBB3, TUBB4A, ULK1, ULK2, UNC80, UNKL, USP20, USP54, VAT1L, VGLL2, VPS37B, VPS9D1, VXN, WASF1, WDR47, WDR81, WIPF2, YPEL1, ZBTB47, ZEB2, ZFAND3, ZFTA, ZFYVE27,
ZKSCAN1, ZKSCAN2, ZNF169, ZNF276, ZNF282, ZNF316, ZNF423, ZNF488, ZNF579, ZNF618, ZNF697, ZNF804A, ZNF821, ZZZ3

Gene set: GSE221955_3_v_2_igfbp2_mouse
wt nt brain cell line primary neural stem cells none vs ncf1ko igfbp2 brain cell line primary neural stem cells ncf1 ko (RummaGEO, )
Study: GSE221955
Link: https://rummageo.com/term-search?q=GSE221955
